GSE193258,GSE193259 2 V 0 OSIMERTINIB HUMAN
Homo sapiens, Enrichr library RummaGEO DrugPerturbations 2025

Study: GSE193258, GSE193259
Set type: genes differentially expressed after treatment with a drug or compound
Resource: https://rummageo.com/

Up-regulated or higher (330):
PTPN23, SHISA5, TRAPPC3, TADA3, PDHB, MKRN3, TESMIN, PNMA2, ZFTRAF1, SRSF8, CAPRIN2, WDR6, LRP12, GSTZ1, NECTIN2, OOEP, HIGD2A, SIM2, ATN1, IRS2, LYPD3, MLF2, WDR55, P3H2, SLC9A2,
GABRA3, HDGFL3, SLITRK1, UBXN6, CDKN2A, SCAP, VCX3B, EEF1A1, LRRC23, ARHGAP29, BATF, GPR173, LIMD1, SLC25A38, PRKAG1, QARS1, SLC38A1, TENM1, ZNF740, ANAPC5, CSAG1, DERL1, QPCTL, TAC4, SLPI,
SIN3B, RPL15, ICAM1, MAT1A, UBXN10, RAB43, MMACHC, DMD, DDB1, C12orf57, NAV1, EML6, TPT1, LANCL2, ATG13, EPAS1, RPS12, COPS7A, MAP2K7, HKDC1, GYS1, MAGEA3, CSAG2, UBA52, NOTCH2,
GNAI2, DCAF8L2, FMNL1, ZNF384, TMEM230, CDC42BPB, SLC27A1, ZNF704, TMCC3, CSF1, BCAP31, GRAMD2A, PASD1, FTL, RPL22L1, CYP2C8, MOV10, ATOX1, KCNC4, HSF1, TRAK1, PHTF1, HSPA4L, PRKCSH, SERPINH1,
UGT1A10, ATP6V1C1, WWC2, IGF2BP1, MCRS1, SORT1, SALL2, NLRP6, MIGA2, KLHL9, TEX264, PTGR1, SPECC1, MARK4, COX7B2, POLR2J3, DCUN1D2, SIX2, MBOAT7, NPIPA2, ITPRID2, NKX2-5, ZFAT, GDA, BCAR3,
ZDHHC3, CYP4F11, ABCG2, TIMP3, SUMF2, CYB5D2, FBXO41, MTMR9, ACTRT3, FBXO2, FCER1G, UBXN1, UST, CSAG3, ZNF783, KSR2, CHST11, FAM53C, ELP3, PLCG1, TMLHE, WDR59, ASAP1, GRHL2, GATA3,
SETD5, COA8, NSUN4, ADPRHL1, EIF4B, IRF3, SLC4A8, MYO9B, AKT1S1, VWDE, HYDIN, MAGEA4, MAGEA2B, SLC26A2, PEF1, PDHX, KIAA1143, PCSK5, ISCA1, ITPR2, USP40, KLK6, JAGN1, DNM1, LRATD2,
CAMK2N1, CPAMD8, S1PR5, TPD52L1, OSBPL9, MAEA, RPL28, RPUSD3, MNMIP1, TTLL7, PIR, AKT3, THNSL2, NCKIPSD, JOSD2, NDUFC2, GSDME, UGT1A6, AMPD2, SOCS6, TFAP2A, MAGEA12, C5orf63, RMDN1, P2RY6,
PCED1A, UQCRB, RNF123, CPVL, MKRN2, SP8, PRKAR2A, TMTC1, SLC6A17, USP19, AHSA1, GMPPB, MAP3K14, UBE2E1, JPH2, OAF, DDX49, NDUFAF6, MANF, SNX7, TOMM7, APMAP, SULF2, DNAJC18, ERCC1,
NADK2, CAMK2G, COX6C, FAM9B, PTK2B, UBE3B, FSTL5, ADAMTS20, FBXO27, UBE2Z, FAM32A, THBS4, MAGEA1, ATP1A4, SPNS1, DYRK4, ERC1, TPM1, AGTRAP, LARP1B, PPP4R3C, NR2F2, BRK1, CLCC1, ADIPOR2,
MAGEA2, GTF2H1, PABPC1, PPP1R12C, ALPP, DNAJB12, CPNE3, DNAJC15, CRTC1, TNK2, SUMF1, GALNT6, GALNT17, VIRMA, SPART, ALG3, ANKRD33B, CMAS, MAGEA6, MAGEB16, ZNF621, ADAM22, RHPN1, LAMTOR5, MCOLN2,
PHF20L1, UBE4B, SARM1, KEAP1, TTC22, RHPN2, EPHB6, AMIGO1, EIF3H, IFT43, LZTFL1, IFI30, PRDM4, NLGN2, CYB561, GNAS, PDPR, AFAP1L1, LYPD6B, TXNRD1, SETD2, CSDE1, TIMMDC1, CTDSPL, PABPC4,
DVL3, RER1, STEEP1, PIGG, COPZ1, PANX2, PM20D1, UBAC2, VCX3A, BTBD3, DPH2, PTK2, BICDL1, CSRNP2, KLRG1, SCAMP5, SYNE4, SRGAP2, ASPHD1, VCX, CYP11A1, DENND2D, MLEC, TDRD15, ATP6V0B,
PCNX4, KLK8, MTMR14, FAM174B, CACNG6

Down-regulated or lower (540):
AARS1, AARSD1, ABCA12, ABCA13, ABCA7, ABHD2, ABR, ACAD8, ACO1, ACOT9, ACSS2, ACTR10, ACTR2, ACTR3, ACVR1, ADAMTS5, ADM2, AFDN, AGR2, AHR, AKIRIN2, ALKAL1, ALPL, ANKIB1, ANKRD18A,
ANKRD65, ANOS1, ANTXR2, ANXA1, AP4S1, AP5M1, APBA2, APCDD1, ARF6, ARHGAP40, ARL2BP, ARSH, ARVCF, ASB2, ASL, ASNS, AUTS2, AZGP1, BAZ1A, BCL11B, BCL2L15, BCOR, BLTP3A, BMAL1, BMP7,
BNIP3, BPHL, BPNT1, BRINP1, BRINP2, BRMS1L, BUB1B-PAK6, C19orf81, C1GALT1, C2orf78, C6orf141, C9orf152, CADM1, CADPS2, CAMK2D, CAMSAP1, CAPZA2, CASD1, CAVIN2, CBFB, CCDC112, CCDC184, CCNK, CCRL2, CD109,
CD274, CD2AP, CD5L, CDC42SE2, CDC50B, CDKAL1, CDKN1C, CDYL, CEACAM5, CEACAM6, CELF2, CELF5, CEMIP2, CERS6, CFH, CFL2, CGRRF1, CH25H, CHRFAM7A, CHST10, CLASP1, CLDN12, CLDN8, CLIC2, CLMN,
CNKSR3, CNTNAP3, COL22A1, COL4A2, CORO1A, CORO2A, CPA6, CPNE1, CRYBG1, CSNK1A1, CST1, CTNNA1, CTTNBP2, CYB5B, CYP51A1, DAAM1, DAAM2, DCBLD2, DDX24, DDX3Y, DENND1B, DGCR6L, DHRS7, DHX29, DICER1,
DNAH2, DOCK2, DOK5, DOP1A, DPP9, DPY19L1, DPYSL3, DRD1, DSG2, DTWD2, DTX3, DYNLT3, ECM1, EFR3B, EFS, EIF1AY, EIF2B4, EIF4E3, ELOVL7, EML1, ENTPD3, EPHB1, ERLN, ERO1A, EVC2,
EVL, EXOC2, EXOC5, EXOC6B, F13A1, FAM111B, FAM171A1, FANCL, FBXL7, FCGRT, FES, FIGNL2, FOXA1, FOXN3, FOXP4, FRMD5, FSIP2, FSTL4, FUT6, FUT8, FZD10, FZD5, GALNT18, GALNT3, GALNT5,
GANC, GATA4, GBGT1, GCNT1, GCNT2, GDAP1, GJA1, GLI3, GMPR2, GPC2, GRB10, GRHL1, GRK3, GSAP, GSE1, GSKIP, GSPT2, GSTT1, GSTT2B, GTPBP10, HAPSTR1, HAS3, HDAC6, HIF1A, HLA-C,
HMGA2, HORMAD1, HOXA1, HOXB3, HOXD10, HOXD11, HOXD3, HOXD4, HS3ST3B1, HSD17B8, IFI16, IGFL2, IL20RB, IL6R, INIP, INTS6L, IQCB1, IQCE, IRF5, IRF8, IRX1, ISL1, ITCH, ITPKA, KATNBL1,
KCNQ3, KDM5D, KHDRBS2, KHDRBS3, KIDINS220, KIF21A, KIF21B, KIF26B, KLF13, KLHDC7A, KLRF1, KNDC1, LFNG, LGMN, LGR6, LMO3, LONP2, LONRF2, LRATD1, LRRC45, LRRC75B, LRRTM1, LYLDT1, LYNX1, LZTR1,
MAFB, MALRD1, MAP10, MAP4K5, MAPK13, MARCHF5, MARCHF7, MBIP, MBOAT2, MERTK, METTL27, METTL2B, MFSD6L, MGAM, MICA, MICALL2, MID1IP1, MIDN, MIOS, MIPOL1, MIS12, MKX, MMUT, MOCS1, MOGAT2,
MPC1, MPO, MPP7, MSX2, MXRA7, MYCN, MYEF2, MYO10, MYO1D, MYO3B, MYO5C, MYOF, MYRF, MZF1, NAA30, NAALADL2, NALF2, NAPRT, NAPSA, NCKAP5, NDUFA5, NEDD4, NFATC3, NFU1, NHERF2,
NHLRC1, NHLRC2, NIN, NKX2-1, NLRC5, NME5, NOMO3, NOP9, NPBWR2, NPTX2, NRP1, ODAD2, ORC5, OSGEP, PABIR1, PACS2, PAPOLA, PARP2, PCBP1, PCDH8, PCDHA4, PCDHGB5, PCED1B, PDZD8, PEG10,
PELI2, PGBD5, PHETA2, PHKA1, PHKB, PIWIL1, PKHD1, PKIA, PKIB, PLAT, PLEKHG4B, PLXNC1, PNMA8B, POLK, POMC, PON2, PORCN, POTEF, PPARD, PPIL2, PPP1R9A, PPP2R5E, PPP4R3A, PQBP1, PRDM16,
PREX2, PRODH, PRORP, PSMA6, PTAR1, PTPN13, PTPRH, PTPRT, PTPRZ1, RAB27A, RAD51AP2, RALGAPA1, RANBP9, RASEF, RASGRF2, RBM18, RBM23, RFFL, RGS14, RHOB, RHOT1, RHOU, RINT1, RIPK1, RNASE7,
RNF138, RNF31, RNF43, ROS1, RPH3AL, RPL36AL, RPL9, RPS4Y1, RREB1, RTL5, RTRAF, RUNX2, RUNX3, S100A2, S100A6, SANBR, SAV1, SCGB2A1, SDF2L1, SDR16C5, SDSL, SEC23A, SELENOT, SEMA3A, SERPINB1,
SERPINB13, SETBP1, SFT2D2, SGSM2, SHISA3, SHISAL1, SIDT1, SIRT7, SLC12A9, SLC16A2, SLC22A17, SLC22A3, SLC22A31, SLC25A16, SLC25A21, SLC25A40, SLC35F5, SLFN13, SLTM, SNRNP27, SNTB2, SNX30, SNX6, SOAT1, SORL1,
SOS2, SOX14, SPATA18, SPINK1, SPRR2F, SQOR, SRP68, SRPK1, SRPX, SRPX2, SSR1, ST20-MTHFS, STARD10, STARD4, STC2, STEAP1, STK17B, STK31, STK32A, STOM, STRADB, STX1A, STX8, STYX, SYPL1,
SYT3, SYT8, SYTL2, SYTL5, TAOK3, TBL1Y, TBX3, TBXT, TC2N, TCN1, TENM3, TESC, TFPI, TLE4, TM9SF1, TMC5, TMC7, TMEM132E, TMEM150A, TMEM179, TMEM200B, TMEM87B, TMEM98, TMPRSS11E, TMSB15B,
TMSB4Y, TMX1, TNFSF15, TOX3, TOX4, TP53I11, TP53INP2, TPMT, TRABD2B, TRAPPC14, TRIM16, TRIM2, TRIM27, TRIM6-TRIM34, TSEN15, TSPAN13, TTC13, TTC21B, TTLL11, TWIST2, UBE2M, UBR1, UBR3, UGGT1, UGP2,
ULBP3, UNC13B, UNC5CL, UPK3BL2, USP51, USP9Y, UTY, VAMP8, VCAN, VDR, VKORC1L1, VPS35L, VRK2, VSNL1, VWA2, WARS1, WASL, WDHD1, WDR25, XPNPEP1, XPR1, ZBTB38, ZC3H14, ZDHHC22, ZFY,
ZIK1, ZNF138, ZNF260, ZNF273, ZNF430, ZNF431, ZNF451, ZNF454, ZNF618, ZNF680, ZNF730, ZNF736, ZNF800, ZNF880, ZSWIM5
